Gene set: CPC013 HEPG2 6H-BRD-K37340241-10.0
Species: Homo sapiens
Database: Enrichr library LINCS L1000 Chem Pert
Set type: genes differentially expressed after treatment with a drug or compound
Resource: https://clue.io/

Up-regulated or higher (60):
AAK1, ACTB, ADAMTS8, AKR1C1, ANGPT2, ANK2, ANKRD36BP2, ARFRP1, BTBD3, C1GALT1, CBLB, CCDC81, CCDC85C, CD68, CNTNAP2, CPM, CXCL5, CYB561, CYP2R1, DOCK9, EHD2, EIF4EBP2, FGF14, GABRG2, GAS8-AS1,
GYPA, HBS1L, HCK, HLA-DPA1, HSPA1A, KLF3-AS1, LSR, MAP2K2, MEIS3P1, MTERF3, MTMR7, NBR1, NCR3, PGM1, POLR1HASP, PRLH, TM9SF3, TMCO1, TNFRSF4, TSR3, ZBTB3, ZDHHC6, ZNF839, ZNF84, ZNF93,
ZNHIT1, ZNRF4, ZP2, ZPBP, ZRSR2, ZSCAN12, ZSCAN16, ZYX, ZZEF1, ZZZ3

Down-regulated or lower (56):
CYP51A1 ARFGAP1 ASAP3 PTPRC SLC29A1 PLSCR2 PSMC6 ASPH KDELR2 COL6A2 PCDH1 NRXN2 COX7C NQO2 ASIC3 EIF3M ITGA8 COPB2 FBXO9 KLHL21 CR2 ITSN1 SGCB ACTL7A IDH3A
ACO2 C2CD2L IFRD2 HUWE1 DAXX P2RY2 DPYD CDH6 CEP85 TRMT5 RBCK1 CPA2 CCDC25 CTNNA1 RAB3GAP1 DMWD TBX2 PPP1R15A IFT122 SPDL1 AP3D1 ATP2C1 SCCPDH PSMB1 SH3BP5
CADM4 DOCK6 P2RY14 GMFB IFT74 ACAD8
